# LJP008 HEPG2 24H-belinostat-3.33

Organism: Homo sapiens
Source: Enrichr library LINCS L1000 Chem Pert
Set type: genes differentially expressed after treatment with a drug or compound
Resource: https://clue.io/

Up-regulated or higher (129):
ABCF3, ABCG1, ACBD3, ALDOC, ARHGEF18, ASCL1, ATP1A2, ATP6V0D1, ATP6V1D, BAMBI, BEX1, BHLHE41, BIRC3, BMP2, BTG2, CCNA1, CCND2, CD24, CD9, CDKN1C, CFD, CHGB, CHST15, CITED2, CPM,
CREG1, CSRP2, CTSZ, CYB5R1, CYP1B1, DNAJC12, DNALI1, DSE, DUSP6, EFHC1, EPHX1, EXOSC4, FAM117A, FOXO4, FUCA1, GAGE3, GBA1LP, GLUL, GNAI2, GNS, GRN, H1-2, H2BC12, H2BC5, HEY1,
HK1, HLA-E, HMG20B, HMOX1, IFI6, IFIT1, IGF1R, IRS1, KCNMA1, KRT17, LGMN, MAGEA3, MAGEA4, MAGEA6, MAPT, MLF1, MLXIP, MME, MMP7, MT1E, MT1H, MT1HL1, MT2A, MXI1, MYCBP,
NEBL, NELFE, NEU1, NHERF1, NMT2, NOTCH2, NOTCH2NLA, NPL, ORMDL2, PALLD, PER3, PFKM, PITPNC1, PLA2G15, PLA2G7, POSTN, PPP1R12A, PRKAR2B, PSMD9, QPCT, RAB31, RBP1, RHOV, RIOK3, RND3,
RPS6KA1, RRAGD, SCPEP1, SERPINA3, SERPINI1, SFRP4, SKIC2, SLC39A6, SQSTM1, STAT1, STIMATE, STK38, STX1A, STXBP1, SULF1, TMCO1, TMEM50B, TOB1, TPD52, TPM2, TPP1, TUBB2B, TUSC3, UCHL1, UCP2,
VWA5A, WDTC1, WNT5A, ZBTB35

Down-regulated or lower (143):
ABCC6, ACAT1, ACSL4, AEBP1, AHNAK2, AKR1B10, AKT1, ALCAM, ALDH18A1, ALDH5A1, ANP32B, ANPEP, APOA2, APOB, ARHGDIB, BCLAF1, BDH1, C1QBP, CA12, CASP7, CCNA2, CCNB2, CCND1, CD99, CDK1,
CKS2, CLPX, CMPK1, COL6A1, COL6A2, COL9A3, CTSH, CYTIP, DCK, DCTD, DDX3Y, DEFB1, DHRS2, DLK1, DOCK10, ECPAS, EIF1AY, EPN2, ERBB3, ETFB, FABP5, FAR2, FASN, FGA, FGB,
FGFR2, FGG, FOSL1, GRWD1, GZMB, HDDC2, HGSNAT, HMGA2, HMGCS1, HOPX, HPGD, HSPA8, HSPD1, HSPH1, IGFBP1, IL1R1, INAVA, JPT2, KDM5D, KRT1, KRT13, LAMP3, LDLR, LOC100505650, LPAR1,
MAD2L1, MAFF, MAOA, MAPK13, MELK, MKI67, MRPL19, MSLN, NEK3, NETO2, NID1, NME1, NME4, NNT, NR1H2, NSD2, NUP88, OPN3, PBK, PCBD1, PCLAF, PGM1, PHYH, PKP1, PLEKHJ1,
PLK1, POLE2, PPIC, PRC1, PTGIS, PUF60, PXMP2, RAP2C, RBPMS, RELN, RFC3, RIOX2, RPIA, RPL31, RPS4Y1, SERPINA7, SERPINB2, SERPINF1, SERPINH1, SLC25A15, SLC27A2, SLC39A4, SLC5A6, SPINK5, SPRR1A,
ST6GAL1, SUMO3, SYNCRIP, TFPI, TGFBI, TLCD3A, TLK1, TOP2A, TP53, TPSAB1, TPX2, TSPAN6, TYMS, UBE2C, UBE2G1, USP7, VCAN, ZWINT
